Organism: Rattus norvegicus
Source: Enrichr library DrugMatrix
Set type: genes differentially expressed in rat or human cells and tissues after a compound
Resource: https://ntp.niehs.nih.gov/drugmatrix/

Up-regulated or higher (279):
Pah, Mcee, Hspa8, C1qbp, Tyrobp, Osgin1, Samm50, LOC679725, Ubl4a, Serping1, Ibsp, Tmed9, Glyatl2, Stt3b, Asgr2, Fth1, Psmd3, Dcxr, Afg3l2, Lrp1, Pts, Dio1, Fam98a, Hbs1l, Mtarc2,
Maob, Ppif, Sar1b, Uso1, Pccb, Anpep, Pkig, Dnase1l3, Ssr2, Bet1, Sec23b, Usp38, Fmo1, Acadm, Fetub, Ppp3r1, Bloc1s2, Tmed10, Urah, Hadh, Nsun2, Rps3a, Apoa2, Glod5, Serpina3n,
Rps10, Txndc15, Pttg1ip, Stmp1, Grhpr, Upb1, Fabp7, Tmed7, Nipsnap1, Cpt1a, Spp2, Ugdh, Dgat2, Spcs3, Prdx1, Trap1, Ldhal1, Cyp7a1, Ints13, Pole4, Ipo7, Psmb7, Rpl12, Rraga, Cyb5a,
Cyp1a2, Eif2s2, Akr1a1, Lurap1l, Pecr, Kmt2b, Hmga2, Apoa5, Immt, Npc2, Serpina11, Acad8, Polr2i, Hexa, Bola1, Cops9, Dhrs1, Srsf5, Mrpl28, Adi1, Apcs, Glmp, Kgd4, Vps29, Sert1,
Shmt2, Selenbp1, Nptxr, Eif3g, Use1, Cox19, Kansl2, Itpa, Psmc4, Nrbp2, C18h18orf32, Pbld1, Psmb3, Uox, Slc19a2, Psmd13, Marchf6, Jagn1, Fcna, Apoa1, Proc, Ddx1, Tspan12, Gars1, Pyroxd2,
Mrpl17, Sf3b2, Serpina3c, Abcc6, Nherf1, Mdh2, Arap1, Calm2, C13h1orf115, Eif2s1, Slc66a2, Pef1, Tmem14c, Erlin1, Slc22a7, Klkb1, Rheb, Atp5mc3, RGD1564906, Popdc2, Rpl39, Mgst1, Sdhb, Tmem50a, Nlgn2,
Pck1, Tst, Eif5, Lage3, Xylb, Cd14, Hprt1, C1qc, Capn15, Ldha, Pxmp4, Psmb10, Tars1, Psme1, Pgam1, Fads1, Ndufb8, Cyp3a18, Pigr, Lamp1, Sc5d, Ahcy, Rps17, Prodh2, Abca8a,
Banf1, A2m, Amigo3, Eif4a1, Dram2, Sec22b, Usp5, Stat2, Snx5, Ppa1, Cyp2c6, Acyp1, Rpl6, Cdc50a, Apoe, F5, Pet100, Polr2c, Rnf128, Cxcl1, Vdac2, Ptgis, Lamtor1, Slc22a18, Mat1a,
Nrep, Htra1, Acaa2, Uqcrc2, Cdo1, Smim14, Copa, Mag, Rps11, Rps15, Msrb1, Tp53i13, Mrps35, Cops4, Tmt1a, Rps19, Adh1c, Apoc1, Lyar, Zfand6, Rmnd5a, Bri3, Phb2, Hp, Cpa1,
Rps6, Mgat3, Sult2a1, Ncln, Mmp2, Trappc6a, Tmem256, Cyp17a1, Prap1, Slco2b1, Pfdn1, Pfkfb1, Itih4, Slc25a33, Plbd2, Pigu, Tpt1, Serp1, Rpl23, Med4, Mat2b, Bkgd, Dlc1, Btf3, Alad,
Nap1l4, RGD1561181, Inpp5f, Ndufb11, Urod, Slc22a1, Pnp, Prkd3, Smad5, Adora3, Hacl1, C1qa, UGT1A6, Adh4, Ndufa5, Emc3, Eif4g2, Vamp5, Rnd2, Cmbl, Sumo3, Tor1a, Cstb, Sparc, Ndufaf8,
Serpina10, Clk4, Mrps33, Cpb2

Down-regulated or lower (321):
Rab29, G0s2, Acox2, Wbp1l, Cycs, Gdf15, Ncl-ps1, Ankrd13c, Tbca, Atp5pb, Bckdhb, Cxcl12, Ephx1, Txndc12, Abcc2, Mrpl27, Atp5f1c, Cyp2a2, As3mt, Cope, Rnase4, Ang, Ndufb10, Avpr1a, Inhbe,
Ppp1r3c, Reep6, Sds, C1s, Aadac, Idi1, CES5, C2, Txn1, Slpi, Stac3, Hsbp1, Ubqln1, Psmb2, Slc10a1, Cd74, Aldh6a1, Cad, Sub1, Gck, Kcna2, Pgk1, Desi2, Csrp1, Hibadh,
Tmem205, Mst1, Aasdhppt, Ctsc, Cpq, Park7, Echs1, Atp5po, Rida, Serpina3m, Fasn, Rpsa, Slc25a20, Suclg1, Hoga1, Macrod1, Cyp2e1, Insig2, Fh, Enpp2, Ppp2r1b, Atp5f1d, Hmgn1, Ftcd, Inmt,
Hacd2, Mpc1, G6pc1, Sec11c, Clu, Hsd17b10, Alas1, Hao2, Tat, Tsku, Myd88, Vkorc1, Cox7b, Fabp1, Hspa5, Tmbim6, Aadat, P4hb, Ndufa3, Gbe1, Tacr1, Lipc, Slc7a9, Zfp354a, Tm4sf4,
Gamt, Alb, Nfib, Bcap31, Pacc1, Rnf10, C9, Cdc42, Ndufv2, Cldn3, Rpl18, Fbxo9, Hspe1, Icam1, Ltap1, Mrpl41, Acsl4, Cyp3a23-3a1, Kynu, Rbm8a, Gjb1, Lsr, Cth, Furin, Prelid1,
Map2k5, Fmo3, Hsd17b6, Hsd3b7, Cdip1, Psma5, Washc3, Akr1c14, Ran, Ubl3, Rbbp7, Sult1e1, Acly, Unc5a, Snrpel1, C3, Anp32a, Rnf130, Clpx, Isca2, Mbl1, Asgr1, Mrfap1, Pcyt2, Enpp3,
Hsd17b2, Etfb, Fbp1, Adipor2, Fbxw5, Cr1l, Rps8, Herpud1, Akr1c3, Pon1, Sccpdh, Xirp1, Pdia3, Cyp51, Adhfe1, Slc2a2, Creg1, Ca3, Acsl1, Gnb1, Adra2b, Snw1, Rbp1, Psmb4, Dmgdh,
Sod1, Gnmt, Fah, Eci3, Serpind1, Timm8a1, Pdia4, Abcb11, Gstm1, Gsta3, Ak3, Crot, Gstt3, Crem, Hrg, Abat, Psma6, Lamp2, RGD1309362, Wfdc2, Acaa1b, Havcr1, Prdx4, Rab5if, Ces1e, Klf9,
Ndufb7, Acp2, Ivd, Prph, Dus1l, Txnip, Cyp2c22, Hand1, Itih3, Glul, Baat, Haao, Pmpca, Tmem150a, Arf5, Psma1, Rarres2, Ddc, Akr1d1, Gls2, Aldh3a2, Zeb1, Cd302, Secisbp2l, Pdia5,
Timm23, Swi5, Pex13, Msmo1, Psmg1, Hmgcs1, Cavin3, Ddx6, Uqcrh, Tram1, Gabarap, Pon2, Rpl29, Atp5f1a, Adtrp, Lgals8, Csde1, Cebpa, Pxmp2, LOC498277, C4bpa, Vmp1, Tmem223, HSD3B, RT1-Da,
Ethe1, Canx, SULT1C1, LOC120101643, Acads, Cp, Vdac3, Sigmar1, Npm1, Slc27a2, Sult1a1, Ces1c, Orm1, Churc1, Rbm25l1, Ifrd1, Comt, Psma4, Rpp14, Ugp2, Pklr, Ybx1, Nme2, Slc26a8, Lcat,
Plau, Ugt2b15, Ebpl, Eef1b2, Nsdhl, Vtn, Cyp2c11, Slc25a10, Pgrmc1, Cdh1, Ndufb5, Gc, Rcbtb2, Tsc22d1, Retsat, Amacr, Tmem176a, Mif, Srd5a1, Stard10, Agt, Dstn, Puf60, Otc, Enpep,
Ctsd, Csad, Ndfip1, Ebp, Nudt4, Gckr, Ube2b, Tollip, Cfi, Slco1a1, Slc38a3, Fgb, Dnajc3, Gsta2, Mgmt, Lias, Anapc5, Amfr, Hal, Timm10

Set: Mitomycin C-1.7 mg/kg in Saline-Rat-Liver-0.25d
